Gene set: CD97 knockdown 96h A549
Species: Homo sapiens
Database: Enrichr library L1000 Kinase and GPCR Perturbations
Set type: genes differentially expressed after knockdown, knockout, mutation or overexpression of the named gene
Resource: https://clue.io/

Up-regulated or higher (300):
A4GNT, AANAT, ABCA2, ACTL7A, ADARB2, ADRA1A, AGFG2, AHI1, ANK1, ANKRD55, ANXA2P1, AP3B2, AP4E1, APOC4, ARAP1, ARSB, ASCL2, ASMTL-AS1, ATP6V0A1, ATXN3L, BAIAP2, BAZ2A, BEAN1, BRF1, C14orf93,
C2CD3, CACNA1G, CADPS, CAPN10, CCDC82, CCPG1, CD68, CDC16, CDK5R2, CDKN2A-AS1, CEACAM21, CEACAM4, CEND1, CHAT, CHRNA4, CHRNB3, CHRNE, CLCC1, CLN8, CROCC, CRYBA2, CRYGA, CSF3, CTSD, CYP2U1,
DHRS12, DISC1, DKFZP434A062, DNAJB12, DNAJC4, DNM2, DOCK6, DOP1A, DOT1L, DPH5, DPYSL4, DRD2, DRD3, DRICH1, DTNB, EEA1, EFCC1, EIF5A2, ELAPOR1, EML2, ENC1, ERAP1, ERICH1, ESRRB, EXOC7,
FAM174B, FBXO2, FGF22, FKRP, FOXD3, FOXN3, FZD8, GCKR, GGPS1, GH2, GHSR, GIPR, GNAS, GPR25, GPR31, GPR32, GRIK5, GRIN2D, GSC2, GUCY1B2, GUCY2F, H3-4, HCRT, HCRTR1, HESX1,
HIVEP3, HNF1A, HOXD12, HTR1A, HTR7, IDUA, IFNA1, IFT122, IGHA1, IKBKE, INPP5K, INVS, IRF3, IRS4, ITPKC, JAK3, JMJD7, KCNE1, KCNK13, KDM4C, KIAA1654, KIAA1661, KIF17, KIF25-AS1, KIFC3,
KLHL35, KPTN, KRT33B, KRT38, KRTAP5-9, LBX1, LCOR, LIM2, LINC01587, LLPH, LOC100130354, LOC100131532, LOC100131825, LOC100507164, LRIT1, LRTM1, LTBP4, MAL, MC3R, MCPH1, MEF2D, MEGF8, MGAT5, MIP, MKRN3,
MMP17, MON1B, MROH9, MRPS12, MRPS18C, MUC8, MUSK, MYO7A, MYO7B, N4BP1, NALF1, NCOR2, NDOR1, NDUFAF5, NENF, NEU2, NPAP1, NPHP4, NPY2R, NRCAM, NRIP2, NSUN7, NTN3, NUP42, OFD1,
OGFOD3, OPN1SW, OR10H2, OR1E1, OR1F2P, OR2F1, OR2F2, OR2H1, OR2J2, OR7A17, OR7E19P, OSBPL7, OTOF, P2RX6, PANK4, PAPPA2, PAX1, PAX7, PCBP3, PCDH11Y, PCDHA2, PCDHA5, PCYT1B, PFN1, PHTF1,
PIWIL2, PLA2R1, PLSCR2, PNPLA2, POLRMT, PPFIA3, PRDM10, PRDM16, PRM1, PRRG3, PRX, PSD4, PSG1, PSG7, PSORS1C1, PTCH2, PTGIR, PTPN12, PTPRN, PTPRN2, PYGO1, RAB40B, RAB4B, RAD17, RAVER2,
RBM19, RBP3, RERE, RNPEPL1, ROS1, RPL12, RPL13, RPS19, RXFP3, SAA3P, SEMA4F, SH3PXD2A, SIGLEC8, SIK2, SIL1, SKIC3, SLC12A4, SLC25A30, SLC25A42, SLC26A1, SLC2A4, SLC66A3, SLC7A4, SLC9A7, SLCO1A2,
SLIT1, SMAD6, SMAD9, SMG6, SNTG2, SOX1, SPHK2, SPIDR, SPPL2B, SSTR1, ST8SIA3, STAMBPL1, SUPT7L, SYNJ2, SZT2, TBX19, TBX4, TDRD3, TLX3, TMC7, TMEM74B, TMX4, TNFRSF25, TNFSF12, TRAF3IP2,
TRAPPC6A, TRIM62, TRPV5, TSKS, UBTD1, USP22, VAX2, VGF, VPS13B, VWA7, VWA8, WFS1, WHRN, XCR1, ZBTB7A, ZFY, ZKSCAN1, ZMYND8, ZNF134, ZNF222, ZNF223, ZNF276, ZNF471, ZNF84, ZSWIM8

Down-regulated or lower (300):
POU6F1, ZC3H7B, LOC284244, RECQL4, PBX2, KCNV1, FANCA, CEP72, AMELX, ZSCAN12, SEC24D, LSM5, KIR2DS5, MTCL2, RAD51D, ZNF609, KRT9, LINC00328, OR7E24, WDR48, POLR3F, PCIF1, MRM1, CSNK1G1, WRAP53,
HMMR, C10orf95, FLJ11292, MTUS2, ECT2, PAPOLG, MMACHC, APAF1, RPL7A, FAM182B, GPR137, NRF1, OR1A1, CCDC28B, CSF2, CCDC144A, DMC1, UBR2, LOC57399, RPA1, PIK3R2, RPL27, PLK4, KDM4D, DAZAP1,
OTUD7B, ZDHHC17, ZBTB44, ALDOAP2, RPS28, PIK3C3, ADGRF1, CSPP1, PDE11A, TBC1D29P, RPS18, CCIN, SLC25A21, MAK, SYDE1, PPID, MOGAT2, MRPL39, SNRNP200, SLC35A2, LPAL2, RNPS1, MED8, CNTRL, TBX6,
UBOX5, JPH2, B4GALT2, PFDN6, ABCD4, SNRPC, RPA4, CDC6, TOP2A, FASTKD4, SCAND2P, TTLL5, PCDHGB6, YIF1B, ARAP2, STMN3, CXCR1, IL3, SNTB2, BUB1, BTN2A2, MFAP3, A4GALT, UCP3, VPS28,
WDHD1, MDFI, IQCK, BTK, ENOX2, CLCN1, HGF, CCHCR1, AUNIP, TMEM186, MLLT10, RUVBL1, DHX35, SECTM1, H4C2, SAP30L, MTMR8, U2AF2, MELK, RIBC2, ZSWIM1, HUWE1, ASIC1, TRIM14, DCAF15,
H2BC13, KIFC1, ETAA1, URB1, FABP2, PNLIPRP1, HTR6, MYEF2, VPS37A, ANAPC10, ZNF492, MIA2, PPP1R12A, SPTLC1, GINS3, ZNF44, RPL41, BMP3, CENPO, THAP9, APOOL, AMOT, OR2S2, THOC5, RPL32,
AGPAT1, SRPK1, SLC25A12, BRCA2, H2AC16, TONSL, MIS18A, ZNF280B, CRYBB2P1, H4C13, SNPH, GLRA1, FRS3, DCAF1, CMKLR1, LPA, EEF1G, TFIP11, LY6G5C, WRNIP1, NKRF, NF1, MAPK8, GLP1R, RFXAP,
FKBPL, FUZ, ZNF639, RPS29, UBQLN4, MOSPD3, TEDC2, GPLD1, LIG3, LOC647070, NR2E1, DIO3, RHEB, ZFP37, PALB2, ENTPD2, ATG10, SEC14L4, CENPI, BIRC5, KIR2DL1, RPS10, NCAPH2, RPS23, H4C6,
EXD3, LSM14A, ELP6, E2F1, CYP2F1, OPRL1, SIRT5, PFDN1, PDE1C, ASF1B, KIR2DL5A, RPS3A, TIMM8A, ANKS1B, RPS13, LLGL1, TAF1A, IFT46, VPS53, SLC15A1, DUS4L, USP49, OR5I1, PSMC3IP, ATAD5,
RNF8, MUTYH, IFT56, TRAIP, ZNF460, ASIC4, CDC23, TPX2, WRN, RPL23A, KIF4A, ONECUT1, NCAPG, TMEM212, LOC100294145, DYM, ADGRE3, CYP2A7P1, RAB40AL, FAM186A, PREX2, HAUS5, LRRN2, NUP62CL, GPATCH4,
CDK1, ATAD3A, CDC25C, GAR1, RAD51B, CD160, RNF17, HOXA3, GAPDH, CCDC15, SLC4A5, SNX29P2, CDK2, SLC25A14, EEF1A1, TRIP13, SPTLC3, MPC2, CEP152, KIF18A, ZC2HC1C, H3C1, TEX41, SPAG8, NR6A1,
POM121, CNOT4, AKAP3, DPF1, CCDC40, FAABTP, H2BC3, PRAMEF10, RXRB, FOXRED2, TOMM22, NUP54, NEK2, WNT8B, FZR1, WDR62, F2RL3, GTSE1, GPR162, MFN1, CPN1, IL17RC, ERCC6L, FLJ20712, RFPL1S
